Binimetinib_NCI-H2347
Homo sapiens, Harmonizome dataset Tahoe Therapeutics Tahoe 100M Perturbation Atlas

Binimetinib perturbation in NCI-H2347 cell line (Tahoe Therapeutics)

Set type: drug perturbation
Association: gene-drug perturbation associations by differential expression of gene following drug perturbation
Measurement: gene expression by RNA-seq

Increased expression (100):
- PABPC1 (poly(A) binding protein cytoplasmic 1)
- FN1 (fibronectin 1)
- NPM1 (nucleophosmin 1)
- ALCAM (activated leukocyte cell adhesion molecule)
- FNDC3B (fibronectin type III domain containing 3B)
- MYH9 (myosin heavy chain 9)
- FHIP1A (FHF complex subunit HOOK interacting protein 1A)
- HNRNPA1 (heterogeneous nuclear ribonucleoprotein A1)
- MAL2 (mal, T cell differentiation protein 2)
- POTEF (POTE ankyrin domain family member F)
- DSCAM (DS cell adhesion molecule)
- TXNIP (thioredoxin interacting protein)
- APLP2 (amyloid beta precursor like protein 2)
- ADAR (adenosine deaminase RNA specific)
- MYL6 (myosin light chain 6)
- ELF3 (E74 like ETS transcription factor 3)
- TRIO (trio Rho guanine nucleotide exchange factor)
- CCNL1 (cyclin L1)
- NAMPT (nicotinamide phosphoribosyltransferase)
- PCBP2 (poly(rC) binding protein 2)
- EIF4G2 (eukaryotic translation initiation factor 4 gamma 2)
- GLS2 (glutaminase 2)
- MYOF (myoferlin)
- PARP14 (poly(ADP-ribose) polymerase family member 14)
- PELI1 (pellino E3 ubiquitin protein ligase 1)
- RPL23 (ribosomal protein L23)
- GOLGA4 (golgin A4)
- PLOD2 (procollagen-lysine,2-oxoglutarate 5-dioxygenase 2)
- CD46 (CD46 molecule)
- LYN (LYN proto-oncogene, Src family tyrosine kinase)
- MBNL1 (muscleblind like splicing regulator 1)
- OCLN (occludin)
- EEF2 (eukaryotic translation elongation factor 2)
- TUFT1 (tuftelin 1)
- PRRC2C (proline rich coiled-coil 2C)
- SREK1 (splicing regulatory glutamic acid and lysine rich protein 1)
- RPL4 (ribosomal protein L4)
- ATP1B1 (ATPase Na+/K+ transporting subunit beta 1)
- ZNF148 (zinc finger protein 148)
- RUNX1 (RUNX family transcription factor 1)
- S100A6 (S100 calcium binding protein A6)
- GPBP1 (GC-rich promoter binding protein 1)
- HMGB2 (high mobility group box 2)
- KDM6A (lysine demethylase 6A)
- ZSWIM6 (zinc finger SWIM-type containing 6)
- RPL3 (ribosomal protein L3)
- ARHGAP42 (Rho GTPase activating protein 42)
- HSP90AB1 (heat shock protein 90 alpha family class B member 1)
- ERBIN (erbb2 interacting protein)
- FTH1 (ferritin heavy chain 1)
- PTEN (phosphatase and tensin homolog)
- PALLD (palladin, cytoskeletal associated protein)
- HELZ (helicase with zinc finger)
- MGST1 (microsomal glutathione S-transferase 1)
- HNRNPC (heterogeneous nuclear ribonucleoprotein C)
- VCL (vinculin)
- TMEM131L (transmembrane 131 like)
- TGFBR2 (transforming growth factor beta receptor 2)
- LDHA (lactate dehydrogenase A)
- SGMS2 (sphingomyelin synthase 2)
- ST14 (ST14 transmembrane serine protease matriptase)
- VMP1 (vacuole membrane protein 1)
- MACC1 (MET transcriptional regulator MACC1)
- YBX1 (Y-box binding protein 1)
- TBL1XR1 (TBL1X/Y related 1)
- EXT1 (exostosin glycosyltransferase 1)
- FCHSD2 (FCH and double SH3 domains 2)
- FHIT (fragile histidine triad diadenosine triphosphatase)
- NR3C1 (nuclear receptor subfamily 3 group C member 1)
- CHD1 (chromodomain helicase DNA binding protein 1)
- DNAJC5 (DnaJ heat shock protein family (Hsp40) member C5)
- EEF1A1 (eukaryotic translation elongation factor 1 alpha 1)
- ZBTB10 (zinc finger and BTB domain containing 10)
- NEK7 (NIMA related kinase 7)
- HSP90AA1 (heat shock protein 90 alpha family class A member 1)
- DSPP (dentin sialophosphoprotein)
- NPTN (neuroplastin)
- RNF19A (ring finger protein 19A, RBR E3 ubiquitin protein ligase)
- ANKRD12 (ankyrin repeat domain 12)
- RPS12 (ribosomal protein S12)
- CSDE1 (cold shock domain containing E1)
- CLIP4 (CAP-Gly domain containing linker protein family member 4)
- NUCKS1 (nuclear casein kinase and cyclin dependent kinase substrate 1)
- STK24 (serine/threonine kinase 24)
- NEDD4L (NEDD4 like E3 ubiquitin protein ligase)
- NDRG1 (N-myc downstream regulated 1)
- ETV6 (ETS variant transcription factor 6)
- UCHL1 (ubiquitin C-terminal hydrolase L1)
- STAT1 (signal transducer and activator of transcription 1)
- YAP1 (Yes1 associated transcriptional regulator)
- GPD2 (glycerol-3-phosphate dehydrogenase 2)
- FLNB (filamin B)
- MSMO1 (methylsterol monooxygenase 1)
- ITGAV (integrin subunit alpha V)
- SEPTIN11 (septin 11)
- RPLP0 (ribosomal protein lateral stalk subunit P0)
- PCM1 (pericentriolar material 1)
- IL6ST (interleukin 6 cytokine family signal transducer)
- NAP1L1 (nucleosome assembly protein 1 like 1)
- SMYD3 (SET and MYND domain containing 3)

Decreased expression (100):
- ITGA2 (integrin subunit alpha 2)
- GRB10 (growth factor receptor bound protein 10)
- HSPA5 (heat shock protein family A (Hsp70) member 5)
- IGFBP3 (insulin like growth factor binding protein 3)
- TOP1 (DNA topoisomerase I)
- FTL (ferritin light chain)
- MBOAT2 (membrane bound glycerophospholipid O-acyltransferase 2)
- GAPDH (glyceraldehyde-3-phosphate dehydrogenase)
- HSP90B1 (heat shock protein 90 beta family member 1)
- ERO1A (endoplasmic reticulum oxidoreductase 1 alpha)
- ELL2 (elongation factor for RNA polymerase II 2)
- TMSB10 (thymosin beta 10)
- LMO7 (LIM domain 7)
- CCND1 (cyclin D1)
- UBC (ubiquitin C)
- SH3KBP1 (SH3 domain containing kinase binding protein 1)
- MXD1 (MAX dimerization protein 1)
- PGK1 (phosphoglycerate kinase 1)
- UBA6 (ubiquitin like modifier activating enzyme 6)
- WSB1 (WD repeat and SOCS box containing 1)
- TPM4 (tropomyosin 4)
- TM4SF1 (transmembrane 4 L six family member 1)
- S100A10 (S100 calcium binding protein A10)
- HMGA1 (high mobility group AT-hook 1)
- CDCP1 (CUB domain containing protein 1)
- FAM107B (family with sequence similarity 107 member B)
- KDM5B (lysine demethylase 5B)
- SAMD4A (sterile alpha motif domain containing 4A)
- G0S2 (G0/G1 switch 2)
- ITCH (itchy E3 ubiquitin protein ligase)
- LIMCH1 (LIM and calponin homology domains 1)
- FAM3C (FAM3 metabolism regulating signaling molecule C)
- CSTB (cystatin B)
- USP3 (ubiquitin specific peptidase 3)
- RPS29 (ribosomal protein S29)
- HLA-B (major histocompatibility complex, class I, B)
- ZFAND3 (zinc finger AN1-type containing 3)
- F3 (coagulation factor III, tissue factor)
- LAMC2 (laminin subunit gamma 2)
- DUSP6 (dual specificity phosphatase 6)
- MSI2 (musashi RNA binding protein 2)
- IFITM3 (interferon induced transmembrane protein 3)
- KCNQ5 (potassium voltage-gated channel subfamily Q member 5)
- ARL6IP1 (ARL6 interacting reticulophagy regulator 1)
- FOSL1 (FOS like 1, AP-1 transcription factor subunit)
- UPP1 (uridine phosphorylase 1)
- HLA-A (major histocompatibility complex, class I, A)
- SACK1A (scaffolding CK1 anchoring protein A)
- SMURF2 (SMAD specific E3 ubiquitin protein ligase 2)
- ANTXR2 (ANTXR cell adhesion molecule 2)
- PHLDA2 (pleckstrin homology like domain family A member 2)
- SEMA3A (semaphorin 3A)
- MAP4K5 (mitogen-activated protein kinase kinase kinase kinase 5)
- ARF1 (ARF GTPase 1)
- BZW1 (basic leucine zipper and W2 domains 1)
- H1-0 (H1.0 linker histone)
- PLAU (plasminogen activator, urokinase)
- TP53BP2 (tumor protein p53 binding protein 2)
- TANC2 (tetratricopeptide repeat, ankyrin repeat and coiled-coil containing 2)
- PSMD14 (proteasome 26S subunit, non-ATPase 14)
- CRABP2 (cellular retinoic acid binding protein 2)
- VIM (vimentin)
- CXCL8 (C-X-C motif chemokine ligand 8)
- PHLDA1 (pleckstrin homology like domain family A member 1)
- ZFP36L1 (ZFP36 like 1 zinc finger CCCH-type)
- TMEM165 (transmembrane protein 165)
- PAG1 (phosphoprotein membrane anchor with glycosphingolipid microdomains 1)
- AREG (amphiregulin)
- TPT1 (tumor protein, translationally-controlled 1)
- EIF1 (eukaryotic translation initiation factor 1)
- SEMA3B (semaphorin 3B)
- RAI14 (retinoic acid induced 14)
- PPARD (peroxisome proliferator activated receptor delta)
- F11R (F11 receptor)
- WASF2 (WASP family member 2)
- SERPINB1 (serpin family B member 1)
- NPEPPS (aminopeptidase puromycin sensitive)
- NUP58 (nucleoporin 58)
- KCTD9 (potassium channel tetramerization domain containing 9)
- YWHAB (tyrosine 3-monooxygenase/tryptophan 5-monooxygenase activation protein beta)
- SEMA4B (semaphorin 4B)
- ERRFI1 (ERBB receptor feedback inhibitor 1)
- LAMB3 (laminin subunit beta 3)
- CNOT2 (CCR4-NOT transcription complex subunit 2)
- ARHGAP29 (Rho GTPase activating protein 29)
- ETV5 (ETS variant transcription factor 5)
- RPS27A (ribosomal protein S27a)
- LMNA (lamin A/C)
- TEAD1 (TEA domain transcription factor 1)
- KLF7 (KLF transcription factor 7)
- INPP4B (inositol polyphosphate-4-phosphatase type II B)
- AP3B1 (adaptor related protein complex 3 subunit beta 1)
- BASP1 (brain abundant membrane attached signal protein 1)
- VDAC1 (voltage dependent anion channel 1)
- PTPN12 (protein tyrosine phosphatase non-receptor type 12)
- AFF4 (ALF transcription elongation factor 4)
- SLC25A36 (solute carrier family 25 member 36)
- RIOK3 (RIO kinase 3)
- BLZF1 (basic leucine zipper nuclear factor 1)
- KDM3A (lysine demethylase 3A)
